Medroxyprogesterone acetate_SNU-1
Homo sapiens, Harmonizome dataset Tahoe Therapeutics Tahoe 100M Perturbation Atlas

Medroxyprogesterone acetate perturbation in SNU-1 cell line (Tahoe Therapeutics)

Set type: drug perturbation
Association: gene-drug perturbation associations by differential expression of gene following drug perturbation
Measurement: gene expression by RNA-seq

Increased expression (100):
- PKM (pyruvate kinase M1/2)
- CITED2 (Cbp/p300 interacting transactivator with ED-rich tail 2)
- EEF1G (eukaryotic translation elongation factor 1 gamma)
- EEF2 (eukaryotic translation elongation factor 2)
- BMP10 (bone morphogenetic protein 10)
- PGK1 (phosphoglycerate kinase 1)
- BNIP3 (BCL2 interacting protein 3)
- ADAM10 (ADAM metallopeptidase domain 10)
- PYGB (glycogen phosphorylase B)
- SHC1 (SHC adaptor protein 1)
- LDHA (lactate dehydrogenase A)
- MINDY2 (MINDY lysine 48 deubiquitinase 2)
- EEF1A1 (eukaryotic translation elongation factor 1 alpha 1)
- TJP1 (tight junction protein 1)
- SCD (stearoyl-CoA desaturase)
- EGLN1 (egl-9 family hypoxia inducible factor 1)
- CCNL1 (cyclin L1)
- FAM13A (family with sequence similarity 13 member A)
- MICAL2 (microtubule associated monooxygenase, calponin and LIM domain containing 2)
- GAPDH (glyceraldehyde-3-phosphate dehydrogenase)
- PRPF38B (pre-mRNA processing factor 38B)
- LOXL3 (lysyl oxidase like 3)
- ERO1A (endoplasmic reticulum oxidoreductase 1 alpha)
- RPS2 (ribosomal protein S2)
- FLNB (filamin B)
- PHLDA1 (pleckstrin homology like domain family A member 1)
- CAMTA1 (calmodulin binding transcription activator 1)
- GSE1 (Gse1 coiled-coil protein)
- PABPC1 (poly(A) binding protein cytoplasmic 1)
- OSMR (oncostatin M receptor)
- TOB1 (transducer of ERBB2, 1)
- HMGA1 (high mobility group AT-hook 1)
- HSPB1 (heat shock protein family B (small) member 1)
- MAP3K2 (mitogen-activated protein kinase kinase kinase 2)
- ENOSF1 (enolase superfamily member 1)
- PPP3CA (protein phosphatase 3 catalytic subunit alpha)
- PTBP2 (polypyrimidine tract binding protein 2)
- BNIP3L (BCL2 interacting protein 3 like)
- YEATS2 (YEATS domain containing 2)
- HEG1 (heart development protein with EGF like domains 1)
- TRERF1 (transcriptional regulating factor 1)
- TAC4 (tachykinin precursor 4)
- NONO (non-POU domain containing octamer binding)
- TRIM24 (tripartite motif containing 24)
- CHSY1 (chondroitin sulfate synthase 1)
- MYO5C (myosin VC)
- PDGFC (platelet derived growth factor C)
- PTPRG (protein tyrosine phosphatase receptor type G)
- LDHB (lactate dehydrogenase B)
- SMNDC1 (survival motor neuron domain containing 1)
- PRUNE2 (prune homolog 2 with BCH domain)
- TLK1 (tousled like kinase 1)
- MLLT3 (MLLT3 super elongation complex subunit)
- THBD (thrombomodulin)
- SF3B1 (splicing factor 3b subunit 1)
- ARID1A (AT-rich interaction domain 1A)
- CKAP2L (cytoskeleton associated protein 2L)
- TXNIP (thioredoxin interacting protein)
- SLC2A13 (solute carrier family 2 member 13)
- EIF4G2 (eukaryotic translation initiation factor 4 gamma 2)
- ZNFX1 (zinc finger NFX1-type containing 1)
- IFI6 (interferon alpha inducible protein 6)
- PTMS (parathymosin)
- HJURP (Holliday junction recognition protein)
- KIF5B (kinesin family member 5B)
- PCCA (propionyl-CoA carboxylase subunit alpha)
- ZNF91 (zinc finger protein 91)
- PIAS2 (protein inhibitor of activated STAT 2)
- PTTG1IP (PTTG1 interacting protein)
- TM4SF1 (transmembrane 4 L six family member 1)
- NUP58 (nucleoporin 58)
- PLOD1 (procollagen-lysine,2-oxoglutarate 5-dioxygenase 1)
- TXNRD1 (thioredoxin reductase 1)
- PPP1R9A (protein phosphatase 1 regulatory subunit 9A)
- STRN3 (striatin 3)
- DDX17 (DEAD-box helicase 17)
- EMP3 (epithelial membrane protein 3 (MAM blood group))
- PICALM (phosphatidylinositol binding clathrin assembly protein)
- IBTK (inhibitor of Bruton tyrosine kinase)
- AMOTL2 (angiomotin like 2)
- CCND1 (cyclin D1)
- XKR6 (XK related 6)
- RHOA (ras homolog family member A)
- LIX1L (limb and CNS expressed 1 like)
- MAP2K1 (mitogen-activated protein kinase kinase 1)
- FKBP10 (FKBP prolyl isomerase 10)
- FBXL17 (F-box and leucine rich repeat protein 17)
- NBAS (NBAS subunit of NRZ tethering complex)
- PHC3 (polyhomeotic homolog 3)
- HSPA8 (heat shock protein family A (Hsp70) member 8)
- PRKAG2 (protein kinase AMP-activated non-catalytic subunit gamma 2)
- PPP1R12A (protein phosphatase 1 regulatory subunit 12A)
- HSPA4L (heat shock protein family A (Hsp70) member 4 like)
- ALDH3A2 (aldehyde dehydrogenase 3 family member A2)
- TNPO3 (transportin 3)
- HOOK2 (hook microtubule tethering protein 2)
- ERC2 (ELKS/RAB6-interacting/CAST family member 2)
- YWHAH (tyrosine 3-monooxygenase/tryptophan 5-monooxygenase activation protein eta)
- TMEM65 (transmembrane protein 65)
- SPATS2L (spermatogenesis associated serine rich 2 like)

Decreased expression (100):
PDE4B, CPED1, PTMA, RBMS3, HSPA5, HSP90B1, PDE4D, TPT1, NFE2L2, FOXP1, RPS19, RPL35A, INPP4B, ZFAND3, TMSB4X, RPL34, B3GALT1, TMSB10, INTS6, ANKRD11, GARS1, RPL11, IARS1, RPL31, RPL12,
RPL32, EIF1, PTK2, IFI16, JMJD1C, RPS6, EXT1, RPL19, CALM2, RPS23, RBM39, RPL23, RPS8, ENOX1, FN1, TTC3, ASCC3, EFNA5, RPL5, GPHN, RPS12, ZMYND8, AEBP2, NPM1, NAP1L1,
RPS24, RFC3, SLC1A3, SSBP2, RPL7A, AHNAK, RPS25, FER1L6, NUCKS1, RPS3, ALDH1A2, TEAD1, CLIC4, S100A9, ZCCHC7, HNRNPH1, RPS15, RPS11, EPS8, CARS1, HSPA9, CRPPA, SEMA3A, CAMKMT, RPL26,
RPS16, AGAP1, RPLP2, ANXA1, ANK2, RPS27A, FNIP1, LPP, HSP90AA1, PHF3, RPL8, EIF4A2, MYL12B, VIM, FNDC3B, MTHFD1L, TNFRSF11B, MORF4L2, MSI2, S100A6, LRPPRC, FUS, BPTF, CAMK1D, PDE7B
